# Lmna KO mouse GSE5304 sample 1205

Organism: Mus musculus
Source: Enrichr library Gene Perturbations from GEO
Set type: genes differentially expressed after knockdown, knockout, mutation or overexpression of the named gene
Resource: http://www.ncbi.nlm.nih.gov/geo/

Up-regulated or higher (278):
Actb, Actc1, Actr3, Adgre1, Adipoq, Akr1b1, Alg5, Angptl4, Apod, Arl6ip5, Arpc3, Asah1, Atp1b3, Atp2a2, Atp5mc3, Atp5mj, Atp5pf, Atp6v0e, B2m, BC094435, Bex1, C1qa, C1qb, C1qc, C3,
Capn6, Capza2, Casq2, Cav1, Cavin4, Ccl8, Ccl9, Cd24a, Cd302, Cd44, Cd52, Cd53, Cd74, Cd81, Cd84, Cd9, Cd99, Cdkn1a, Cdkn1c, Cfd, Cfp, Chchd2l2, Chrna1, Ckb, Clta,
Col1a1, Cox8a, Crip2, Csf1r, Cst3, Cstf3, Ctla2a, Ctsc, Ctsh, Cxcl10, Cxcl12, Dcn, Drap1, Dusp1, Dynll1, Dynlrb1, Eef1a1, Eif4a1, Eif4ebp1, Eno1b, F13a1, Fabp5, Fau, Fcer1g, Fcgr2b,
Fermt2, Fmod, Fos, Fth1, Gabarap, Gapdh, Gars1, Gatm, Gdi2, Gga2, Glipr1, Gm10268, Gm10335, Gm12481, Gm16374, Gm4076, Gm5805, Gm8225, Gng11, Gng12, Gng5, H2-Eb1, H2az1, H2bc13, H3f3a,
H3f5, Hba-a2, Hbb-b1, Hnrnpab, Hp, Hspb1, Hspb2, Ifi205, Ifi27l2a, Ifit1, Ifit3, Ifitm2, Ifitm3, Igfbp7, Igtp, Iigp1, Irf7, Iscu, Itm2a, Kdelr2, Lamp2, Laptm4a, Lgals1, Lgals3bp, Lgals9,
Lgmn, LOC100044627, LOC100048552, LOC630855, Lox, Lrrc59, Ly6a, Ly6c1, Lyz1, Lyz2, Mbnl1, Mdfic, Mest, Mmp13, Mmp9, Mndal, Morf4l1, Mrc1, Ms4a6b, Ms4a6c, Ms4a7, Mt2, Mup7, Myl1, Myl12a,
Mylip, Mymk, Naca, Ndufb8, Npc2, Npm1, Oat, Oaz1-ps, Ogn, Olfml3, Pabpc1, Pam, Pcna, Pcolce, Pdcd6, Pdha1, Pfn1, Pgk1, Pigp, Pip4p2, Pla2g7, Plac8, Pltp, Polr2i, Pomp,
Popdc3, Postn, Ppia, Prg4, Psma2, Psmb2, Psmb7, Psmc3, Psmd1, Psmd14, Psmd6, Ptprc, Rab18, Rab5if, Rac1, Rack1, Rap1b, Rbm3, Reep5, Rnase4, Rnaset2a, Rnh1, Rpl10, Rpl10a, Rpl11,
Rpl12, Rpl15, Rpl17-ps10, Rpl19, Rpl23a, Rpl26, Rpl27a, Rpl34, Rpl36, Rpl37a, Rpl39, Rpl4, Rpl41, Rpl5, Rpl6, Rpl7, Rps14, Rps16-ps2, Rps17, Rps18-ps6, Rps2, Rps23, Rps25, Rps27l, Rps29,
Rps3, Rps3a1, Rps5, Rps6-ps4, Rps7, Rtn4, Rtp4, S100a10, S100a4, Sar1b, Sdcbp, Selenop, Selenot, Serinc1, Serpina3n, Serping1, Sfrp2, Sgk1, Skp1, Slc25a5, Snrpd2, Snx2, Sparc, Spcs1, Spg21,
Srgn, Srsf5, Steap4, Stk17b, Svbp, Sypl1, Tfg, Thbs1, Thbs4, Timm17a, Timp1, Tm6sf1, Tmed9, Tmem106b, Tmsb10, Tmsb4x, Tnmd, Tnnt2, Tpt1, Tra2b, Trim28, Tuba1b, Tuba4a, Txnip, Tyrobp,
Ubc, Uba52, Xbp1

Down-regulated or lower (322):
1200015M12Rik, 1200016E24RIK, 2210419D22Rik, 3930401B19Rik, Abhd17c, Aco2, Acta1, Actg1, Actn2, Actn3, Ak1, Aldoa, Anapc5, Ankrd2, Anxa5, Apoe, Arhgdia, Atp1b4, Atp2a1, Atp5f1a, Atp5f1d, Atp5mc1, Atp5pd, AY036118, Basp1,
Bgn, Bicc1, Btg1, Ca3, Cacng1, Cald1, Calr, Calu, Capg, Capns1, Casq1, Cbfb, Cbx6, Ccdc80, Cd34, Cemip2, Chchd10, Chchd2, Ckm, Ckmt2, Cltc, Cmya5, Cnn2, Cnn3, Col11a1,
Col14a1, Col16a1, Col1a2, Col4a1, Col4a2, Col5a1, Col5a3, Col6a1, Col6a2, Col6a3, Copz2, Cox5a, Cox6a1, Cox6a2, Crip1, Csrp2, Csrp3, Ctbp1, Ctsa, Ctsd, Ctss, Cystm1, Dctn2, Ddost, Ddx17,
Des, Dlk1, Dpt, Dstn, Dync1h1, Eef1a2, Eef1b2, Eef1d, Emp3, Eno3, Ero1a, Etfb, Fbln2, Fh1, Fhl1, Fkbp10, Fkbp9, Flna, Flnc, Flot2, Fndc1, Fstl1, Ftl1, Ftl2-ps, Fxyd5,
Gaa, Gm13430, GM19420, GM19558, Gm3150, GM3601, Gm5526, Gm6402, Gnpat, Got2, Gpi1, Gpnmb, Gpx3, Gsk3a, H19, H2az2, Hadh, Hadha, Hcfc1r1, Hk2, Hmgn2-ps1, Hnrnpul1, Hrc, Hsp90ab1, Hspg2,
Dap, Idh1, Idh2, Igf2r, Igfbp4, Igfbp6, Igsf8, Il11ra3, Iqgap1, Irs1, Islr, Itm2c, Bri3, Jund, Kdelr1, Lamp1, Ldb3, Lgals3, Lmna, LOC100503721, Loxl1, Lpl, Lrp1, Lrrfip2, Lsp1, Lypla2,
Macrod1, Malat1, Manf, Map1lc3a, Mapk3, Marveld1, Mb, Mcl1, Mef2c, Meg3, Mfhas1, Mif, Mlf2, Mmp14, Mmp2, Mgat1, Morf4l2, Mpnd, Msc, Psap, Mtch1, Mxra8, Myadm, Myh1, Myh2, Myh3,
Myh4, Myh7, Myh8, Myh9, Myl2, Myl3, Mylpf, Myo18a, Myom1, Myom2, Myot, Myoz2, Ndrg2, Ndufa13, Ndufa2, Ndufa5, Ndufb10, Ndufb5, Ndufc1, Ndufs7, Ndufv3, Nfe2l1, Nid1, Nme1, Nme2,
Noct, Npepl1, Nrep, Nucb1, Ogdh, Olfml2b, P4ha2, P4hb, Palld, Pcbp1, Pde4dip, Pdhb, Pdlim3, Pfkl, Pfkm, Pgam2, Pgm2, Picalm, Plagl1, Pld3, Plin2, Plod2, Pom121, Pkd2, Psmb4,
Psmc2, Psmd2, Ptms, Puf60, Pvalb, Pmp22, Pygm, Rab11b, Rab33b, Rere, Rexo2, Rhoq, Rpl13a, Rpl14-ps1, Rpl17-ps9, Rpl22l1, Rpl3, Rpl36a, Rpl38, Rpl3l, Rplp0, Rplp1, Rplp2, Rpn1, Rps11,
Rps15a, Rps20, Rps26, Rps27rt, Rps28, Rpsa, Ryr1, S100a11, S100a6, Samm50, Saraf, Sec24c, Sec31a, Septin9, Serpine2, Serpinf1, Serpinh1, Spp1, Sh3bgrl3, Slc25a3, Slc25a4, Slc39a7, Sln, Snap47, Snx17,
Sox11, Sparcl1, Sptan1, Srsf2, Ssr3, Stard7, Sucla2, Svil, Synpo, Sypl2, Tacc2, Tagln, Tcap, Tgfb3, Thbs2, Tmem176b, Tnc, Tnnc1, Tnni1, Tnni2, Tnnt1, Tnnt3, Tob1, Tpm2, Trp53inp2,
Tsc22d1, Tspan9, Ttn, Tuba1a, Tubb5, Ubac1, Ubr5, Uqcrb, Uqcrc1, Uqcrh, Usp47, Vamp8, Vat1, Vcp, Vdac3, Vim, Wnk1, Xirp1, Ywhab, Ywhae

Study: GSE5304
